Organism: Homo sapiens
Source: CM4AI KOLF21J CRISPRi Gene Perturbation Atlas, Harmonizome

Up-regulated genes (253):
A2M, AATF, ADAMTSL5, ADAT3, ADH7, ADRA1B, AGBL4, AKR7L, ALAS2, ALDH1A1, ALDOC, AMER3, ANKRD61, AOC2, APOB, APOBEC3H, APOL4, AQP1, ARL5C, ARMCX5-GPRASP2, ARSF, ATF7IP, ATOH1, ATOH7, ATP13A4,
B3GALNT2, BCL10, BTBD17, C10orf67, C17orf113, C1orf122, C20orf204, C2orf42, CA6, CCDC152, CCHCR1, CCM2L, CCN5, CCNG1, CCR6, CD300LF, CD8B, CDH10, CDHR4, CDK15, CELA3A, CELF6, CEP63, CERS3, CFAP61,
CFHR4, CIMAP2, CIMIP7, CLN8, CNTFR, COL14A1, COX8C, CREB3L3, CRYGB, CWF19L2, CWH43, DCST1, DDX43, DEFB108B, DENND6A, DHH, DHRS3, DIDO1, DMRTB1, DNAH12, DNAH2, DNAJC5G, DNASE2B, DUSP10, EDDM3A,
EIF2S2, ELANE, ENDOU, EPX, ERVV-2, ETFRF1, ETNPPL, EVI2B, EVPL, EVPLL, EXTL1, FBLN7, FCRL5, FKBP6, FLRT3, FMO2, FOSB, FRMPD4, GAD1, GALNT5, GBP6, GDA, GDF9, GDPD3, GLIPR1L2,
GLUD2, GPR83, GSTA3, H4C5, HK3, HLF, HMBS, HPX, IL31RA, IL4I1, INPP5E, IQCB1, IRF7, ISL2, JAML, KCNAB3, KCNE4, KCNK2, KLHL18, KLK15, KY, LAMP3, LCT, LIX1, LMOD2,
LMX1B, LRRC25, LTB, LTV1, LYL1, LYPD3, LYPD5, MAGI2, MAP3K19, MARCHF9, MEIKIN, MIP, MMP20, MT1M, MYBPC3, MYMK, NHSL3, NMB, NOTCH2NLR, NPM2, NWD2, OCSTAMP, OPTC, OR1A1, OR52N2,
OR52N5, OSBPL7, OSCP1, OTP, P2RY13, PACS2, PASD1, PAX3, PCDHGA2, PEAK3, PGRMC2, PHYHIPL, PIP4K2A, PISD, PLEK, PNMA8B, POF1B, POTEF, PPEF2, PRAP1, PRDM7, PRMT9, PRSS36, PRSS41, PRTN3,
PTGER4, PXK, RDH8, RFX1, RND2, ROPN1B, RSPH4A, S100A14, S100B, SACK1A, SERPINA10, SGMS1, SGMS2, SHCBP1L, SHROOM1, SIM2, SLC25A16, SLC25A45, SLC51B, SLC52A1, SLC5A9, SLC6A18, SLC7A9, SLC8B1, SLCO5A1,
SMIM41, SMLR1, SNX31, SOHLH1, SPAG6, SPAST, SPC24, SPDEF, SPG11, SPINK13, SSBP3, SSR3, SSTR4, STK38L, TAS2R31, TBX15, TBX20, TENT5C, TIMP1, TLE6, TLR2, TMEM151A, TMEM171, TMEM179, TMIE,
TMPRSS11A, TMPRSS11D, TNFRSF21, TPCN1, TRAF7, TRPV5, TSKS, TUBA3D, UGT1A9, ULBP1, UTS2, UTS2B, VCX3B, WAS, XDH, ZBTB16, ZCCHC12, ZEB2, ZGLP1, ZGRF1, ZNF285, ZNF318, ZNF560, ZNF567, ZNF593OS,
ZNF831, ZP1, ZPLD1

Silenced gene: MAN1A2
